Gene list: LJP006 BT20 3H-torin-1-0.37
Species: Homo sapiens
Database: Enrichr library LINCS L1000 Chem Pert
Set type: genes differentially expressed after treatment with a drug or compound
Resource: https://clue.io/

Up-regulated or higher (19):
- AHR (aryl hydrocarbon receptor)
- CDKN1B (cyclin dependent kinase inhibitor 1B)
- ENPP2 (ectonucleotide pyrophosphatase/phosphodiesterase 2)
- FCGBP (Fc gamma binding protein)
- GATA3 (GATA binding protein 3)
- GDF15 (growth differentiation factor 15)
- HOXA10 (homeobox A10)
- IGF2BP3 (insulin like growth factor 2 mRNA binding protein 3)
- LAMP5 (lysosome associated membrane protein 5)
- MECOM (MDS1 and EVI1 complex locus)
- MMP3 (matrix metallopeptidase 3)
- MYBPC1 (myosin binding protein C1)
- PLPP3 (phospholipid phosphatase 3)
- STS (steroid sulfatase)
- SYBU (syntabulin)
- TFAP2B (transcription factor AP-2 beta)
- TNFSF10 (TNF superfamily member 10)
- VTCN1 (V-set domain containing T cell activation inhibitor 1)
- ZNF217 (zinc finger protein 217)

Down-regulated or lower (18):
CEACAM5, CEACAM6, CLIC3, CYCS, DBI, EFEMP1, GOLGA8B, IGKC, KIF5C, KRT16, MAT2A, MUC5B, SERPINE2, SFN, SPP1, SPRR2B, TMEM158, UBE2S
